Organism: Homo sapiens
Source: Harmonizome dataset Carcinogenome Chemical Perturbation Carcinogenicity Signatures
Set type: small molecule perturbation
Association: gene-small molecule perturbation associations by differential expression of gene following small molecule perturbation
Measurement: gene expression by L1000 assay

Increased expression (26):
- ABCC5 (ATP binding cassette subfamily C member 5)
- MYLK (myosin light chain kinase)
- CHN1 (chimerin 1)
- DYNLT3 (dynein light chain Tctex-type 3)
- EPN2 (epsin 2)
- IKBKE (inhibitor of nuclear factor kappa B kinase subunit epsilon)
- CEMIP2 (cell migration inducing hyaluronidase 2)
- PPARG (peroxisome proliferator activated receptor gamma)
- CHMP6 (charged multivesicular body protein 6)
- PNKP (polynucleotide kinase 3'-phosphatase)
- SYNE2 (spectrin repeat containing nuclear envelope protein 2)
- UFM1 (ubiquitin fold modifier 1)
- SNAP25 (synaptosome associated protein 25)
- BPHL (biphenyl hydrolase like)
- RRS1 (regulator of ribosome synthesis 1)
- SQOR (sulfide quinone oxidoreductase)
- GATA3 (GATA binding protein 3)
- PRR15L (proline rich 15 like)
- KCNK1 (potassium two pore domain channel subfamily K member 1)
- DENND2D (DENN domain containing 2D)
- MAP7 (microtubule associated protein 7)
- MLLT11 (MLLT11 transcription factor 7 cofactor)
- PRPSAP1 (phosphoribosyl pyrophosphate synthetase associated protein 1)
- TIMM22 (translocase of inner mitochondrial membrane 22)
- WIPF2 (WAS/WASL interacting protein family member 2)
- CBR3 (carbonyl reductase 3)

Decreased expression (25):
OXA1L, TM9SF3, SLC7A5, DNAJA3, NRIP1, DNM1L, PRPF4, CDC20, HSD17B11, KDM3A, ZNF586, FHL2, MRPS16, TWF2, MRPS2, CNDP2, CCNB2, TLCD3A, PLK1, MAP4K4, LDHD, RRP12, TARBP1, MGRN1, PKIG

Gene set: CRCGN010_HEPG2_24H:F07
DMSO perturbation at 24 h in HEPG2 (Carcinogenome)
